# CPC006 MDST8 6H-BRD-K66792149-11.1

Organism: Homo sapiens
Source: Enrichr library LINCS L1000 Chem Pert
Set type: genes differentially expressed after treatment with a drug or compound
Resource: https://clue.io/

Up-regulated or higher (39):
- CNPPD1 (cyclin Pas1/PHO80 domain containing 1)
- COL1A1 (collagen type I alpha 1 chain)
- ESR1 (estrogen receptor 1)
- AMZ2 (archaelysin family metallopeptidase 2)
- ADRA1A (adrenoceptor alpha 1A)
- BCR (BCR activator of RhoGEF and GTPase)
- ALG12 (ALG12 alpha-1,6-mannosyltransferase)
- PRX (periaxin)
- CCT8L2 (chaperonin containing TCP1 subunit 8 like 2)
- CENPM (centromere protein M)
- FOSL1 (FOS like 1, AP-1 transcription factor subunit)
- TBC1D1 (TBC1 domain family member 1)
- PTMA (prothymosin alpha)
- HNF4G (hepatocyte nuclear factor 4 gamma)
- IL16 (interleukin 16)
- AQP1 (aquaporin 1 (Colton blood group))
- ALDOB (aldolase, fructose-bisphosphate B)
- UBQLN2 (ubiquilin 2)
- GUCY1B1 (guanylate cyclase 1 soluble subunit beta 1)
- PAPPA2 (pappalysin 2)
- APOO (apolipoprotein O)
- FLT1 (fms related receptor tyrosine kinase 1)
- CCZ1 (CCZ1 vacuolar protein trafficking and biogenesis associated)
- KRT10 (keratin 10)
- ARID1A (AT-rich interaction domain 1A)
- WDR83OS (WD repeat domain 83 opposite strand)
- HSD17B12 (hydroxysteroid 17-beta dehydrogenase 12)
- TNK2 (tyrosine kinase non receptor 2)
- JPT2 (Jupiter microtubule associated homolog 2)
- HSPB1 (heat shock protein family B (small) member 1)
- CLDN7 (claudin 7)
- HNRNPH2 (heterogeneous nuclear ribonucleoprotein H2)
- CDC45 (cell division cycle 45)
- CHMP6 (charged multivesicular body protein 6)
- CCDC15 (coiled-coil domain containing 15)
- ATP2B1 (ATPase plasma membrane Ca2+ transporting 1)
- PTK2B (protein tyrosine kinase 2 beta)
- CD6 (CD6 molecule)
- GUCY1B2 (guanylate cyclase 1 soluble subunit beta 2 (pseudogene))

Down-regulated or lower (62):
ACOX1 ADAMTS7 ADK AKR1C1 ARHGEF18 ATXN2L ATXN7L1 BBIP1 BID BTD CALHM2 CBFA2T2 CCL22 CCNC CHCHD7 CHML COPS7B COPS8 CRB1 CRYZ CTTN CXCR5 DECR2 EID1 ENOPH1
FPGS GJD2 GPD2 H2BC8 HOXB8 HROB HUNK HUS1 IFNA2 IFRD2 IGF1R IGF2R IGFALS IGFBP1 ISL1 KBTBD2 KCNJ12 KLHL26 L1CAM L1TD1 LINC01565 NPAS1 NPAS2 NRSN2 OPLAH
PDE4DIP PHC1 PPIA PTPN6 RADX RPAP1 RPN1 SNX6 SPAG7 STMN1 WSB1 XBP1
